# JAK1 knockdown 96h MCF7

Organism: Homo sapiens
Source: Enrichr library L1000 Kinase and GPCR Perturbations
Set type: genes differentially expressed after knockdown, knockout, mutation or overexpression of the named gene
Resource: https://clue.io/

Up-regulated or higher (300):
GPR63 SIRT2 SETX TSPYL1 AGAP2 OR7C1 DLG2 NKX3-1 PAIP1 AMH ATXN2L C14orf93 PLEKHG3 MYLK3 CADPS TFAP2A LOC202181 ZNF277 CRHR2 MMP25 PRKG2 TMEM212 NCLN HS3ST3B1 CLOCK
ZBTB7B MTHFR KIAA1654 ZNF355P TIMM22 KRTAP1-3 IFNA8 GRK4 PTPRR KRTAP4-7 RFPL1S GABRG2 GPT GPR135 TNNI3K NECTIN3 ZNF3 EPB41 LAMB4 GPATCH3 PRPF6 RHEB NACA2 HMHB1 IFNA4
BMP8B ARFGAP1 SUCO EP400 SEC14L3 ZNF518A RAD52 PTGDS ATP8B4 NFKBIL1 PRKAG2 SCNN1B PIGB ATXN3L FMO4 ENTPD7 ELL SLC25A32 SLC25A4 NAPG ERC1 RB1CC1 ATP2B3 POLR1F GABBR2
AKT2 ACTG1 SLCO1A2 WRNIP1 HEXA-AS1 RPAIN YJU2B KIAA0319 HDAC5 CLCN1 KIF25-AS1 MUC5AC PIK3R4 ADAM18 FCGR1A EXPH5 ALDOC PPP1R2C ZER1 RRN3P1 TREH SLC2A4 ST8SIA5 RREB1 SYT12
NELFA NOTCH1 PLSCR2 CEACAM8 PITPNM3 XCR1 CTH DLGAP1 LRAT SPTLC3 SRF RNASE2 PLAC1 FFAR3 LPA MGC12488 RBMXL2 EMSY MMP10 HR44 CHRNE SLC35H1 CLDN11 CHRNB4 PAK4
PMCH FHL5 GNA13 NUDT9 GRIA1 ZNF143 STIM1 KCNB2 SLC5A4 CYTH2 CLIP4 DHX34 INTS3 PCDHA2 BCCIP SNCG AZGP1 CAMSAP1 TEX12 GPR25 HCG4B CRAT ZNF500 MON2 PIMREG
FAT4 DOCK9 CASR APOOL FAM224A STXBP5L HOXA10 OR10H2 KCNH1 LOC100127886 ASB7 SLC52A1 SMG6 RUNX2 NRIP2 NAV3 NPVF ABCB9 MAGEB4 MAPK8IP3 ECSIT IFNA14 DCUN1D2 OLIG2 LOC400084
SLC22A13 COX7A1 ANKRD34C MTMR8 RARS2 SMNDC1 TAF7L GSTA3 LILRA1 DUSP22 MEGF8 CHRNB3 PPIA STXBP6 DRD3 LOC100093698 KRT34 PRAMEF11 OR2H2 ST8SIA2 PDCD11 PPY2P OAT DMWD FAM162A
RNF40 REG1CP RASGRF1 LOC100287483 DFFB RBM26 PAX4 RPL15 ABITRAM USP8 MMP8 CHRNG MAGEB3 TMEM209 ATP6V1C1 STK38L MLC1 OPN1SW TFDP3 RGS6 AP4E1 TRPM1 AP3S2 DMC1 ASIC1
PAX3 OR1D2 EDA ARMH3 ZFP36 PSG9 NR2C2 CYB5R4 FZD6 CADM4 POU6F2 PRPS1L1 LOC220077 LOC647070 SMARCA2 MBTPS1 LINC00474 GAD2 KLHL1 CFAP74 IER3IP1 GPR45 RIGI SLC25A5 POU3F1
DCAKD CCDC82 SLC66A1 CNTNAP1 SMR3A AMELX TAS2R14 MS4A2 KCNC2 KRT75 PNLIPRP2 TRANK1 PLD2 POTEKP FCGR3B CDH18 NRG2 PEX5L DDX52 IL33 CTAGE11P NDRG1 ADNP2 OR11A1 SCIN
NPHP1 SMURF1 VPS53 APCS PAK5 PRELID3A RPL23AP7 HYAL3 DEFB126 CERNA1 ATAD3A PPP4R4 PPARD DRD5 ADAMTS20 TAOK3 SMIM14 MPC1 SIX5 GRM7 CSF3 NACA4P IL12B RPS6KA6 F8

Down-regulated or lower (300):
PPP1R12B, OPTN, MIA3, H2BC13, CCDC134, DNMT3L, RPL24, DRAP1, RPS19, CSTPP1, TXNRD3, COG4, HGH1, CCNB1, TNNI3, VPS28, ALAS2, RIPK1, PCDH8, NUP85, CSN3, GALNT1, MFAP3, TRIM21, GREB1L,
TRMT13, PRR14, RNF34, ARVCF, NPFF, INSRR, XRCC5, TCN2, PEX26, POGK, ZNF614, RBP3, HBB, ECH1, PUS7, TGS1, TRIM32, CDK4, RCN1, IL1RAP, PLP2, THADA, AUNIP, TM2D1, ZZEF1,
PHF20L1, GAS2L1, PRSS21, S100A13, CRELD1, GPR19, ASCC1, CALM1, COBLL1, METTL3, HNRNPH3, LIN7B, EEF1B2, BAX, CBX5, DNAJA3, PAXIP1, PDCD1, RPS4Y1, KCNC4, RASA2, UBE2C, DRICH1, GDF11, PUM1,
RPS6, BRME1, NFE2L2, C2orf42, SZRD1, NUP153, FGD6, CTNNA2, SCN2B, MLLT10, ST8SIA4, SNX13, GPR161, GZMM, CPLANE2, WDR77, IGHG1, RPL23AP53, DEXI, INPP5D, REN, ZKSCAN3, PRKACA, BUB1, GFUS,
BMP2, EML4, SLC18A3, FTSJ3, SLC67A1-AS, SRSF1, RPS2, PDGFB, FOXJ3, PCNA, NOP16, ABI2, CAST, E2F1, CYSLTR2, DUSP8, MYO1B, FAM114A2, VIPAS39, TUBA3C, RARG, SUZ12, ZNRD2, CLDN14, TMEM50A,
PLEKHO1, MICA, POLR1C, MLX, BABAM2, SLC19A1, HSD17B3, AATF, ZNF668, MRPL16, CCNE2, DLST, PCDHB11, UQCC1, RGSL1, ZNF137P, SNX6, FBXO41, SLC25A40, NOX4, DPP3, PIDD1, MPL, HIF1A, MAP3K3,
MIF, PITPNB, MAK16, CREB1, CDK2, ARHGAP1, CNDP2, GTPBP1, GSDMD, FCMR, CNGA3, RNASEH1, CRKL, APBB1IP, CTBP1, LDAH, SP110, CELF1, GUCA1B, SET, LCAT, YIF1B, NR2F6, TBX2, RIF1,
DTNA, STX2, RANBP1, AGGF1, SSH3, KDM4A, TMEM127, NIF3L1, TASOR, ANK1, FRYL, CDR2, FYCO1, DDX23, SLC25A22, GOSR1, KLK10, RARB, FBXW10B, SP100, MAPKAPK2, SFPQ, GPR137, RPS16, MRPS16,
SORBS3, SDHB, KIF2A, IARS2, EXTL2, SNRK, DIO3, STRADA, C3orf36, ATXN2, GART, EXOG, GNPDA1, H3C11, RAB3GAP2, ZSCAN32, MPHOSPH9, RFC4, LINC01711, SH2D3C, SORBS1, GP5, KLHL3, SCNN1D, KCND1,
TMEM109, ZDHHC24, TMEM143, MYOC, LOC339290, EXOSC9, DPEP2, TXNL4B, ZMYM4, PSMD1, ANP32A, GADD45G, UMPS, TAS2R16, ZNF117, MAPKAPK5-AS1, ILK, NAALADL1, CCL24, CAPN15, MMP11, SOX1, MTRR, TMEM260, SETDB1,
ANGEL2, ZNF79, FLJ20712, IGFBP4, KCNJ5, TRAF5, COX10, IL36R, UQCRH, NFRKB, TRIM23, SEPHS1, SF3A3, YLPM1, N4BP2L1, CRYAA, SETD4, ERCC6L, VPS37A, RTEL1, PLXNB1, PTHLH, APOLD1, MTNAP1, LSM2,
TRPC2, GNA14, KIF15, MTF2, ZNF24, PHEX, COPS8, DUSP10, ALDH7A1, TCL6, DPH5, TPK1, USP49, NPM3, RECQL4, NSL1, SLC6A2, MYO19, PSMB1, CD59, CARF, MTA1, RPIA, AHNAK, USP6
